BRD-K83972459_JWE-035_HEPG2_24_h_3.33_um
Homo sapiens, Harmonizome dataset LINCS L1000 CMAP Signatures of Differentially Expressed Genes for Small Molecules

Set type: small molecule perturbation
Association: gene-small molecule associations by differential expression of gene following small molecule perturbation
Measurement: gene expression by L1000 assay

Increased expression (52):
DDX3Y, NR4A2, STAT3, 1060P11.3, BTG2, TIMP1, RHOB, MT1H, SQSTM1, IL6ST, KRT7, PTP4A1, MYO6, LDHB, EGR1, ZMAT3, EPHB2, LAPTM4B, RPS27L, FEZ2, APLP2, SESN1, EIF1AY, FDXR, NEBL,
VGLL4, SERPINB9, SOX4, CD9, P4HTM, TFPI2, TNFRSF10B, MT1HL1, SIK1, COL9A3, UCHL1, ICAM1, LRP10, ABCC4, MAP1B, EPHA2, CDKN1A, DST, CDKN1C, PLEKHB1, DUSP10, CD55, CCN1, COL4A5, CCN2,
TOMM34, SCGB1A1

Decreased expression (52):
XIST AK4 MAFB CALD1 SNAI2 ADH1C AZGP1 UGT2B15 POLE2 HOXC6 SLC1A3 SPP1 POLR2H TRD WNT5A CXCL9 GBP1 MCM2 HOXC10 LUM TIMP3 P2RX5 FASTKD3 MMP2 ESR1
CDK14 DPT CCL8 SEMA3C ZMYM2 GTF3A TRIP13 ADH1B CEACAM6 PLAAT4 IFRD2 MCAM DPYD HMGCS2 RARRES2 GLUL DENND1B CFH SKP2 PRKCB S100A8 SOX11 CXCL10 LGALS4 CRABP2
PDZK1 NRN1
